Organism: Homo sapiens
Source: CM4AI KOLF21J CRISPRi Gene Perturbation Atlas, Harmonizome

Up-regulated genes (217):
AADACL4, ABLIM3, ADAD2, ADAM29, ADGB, ADGRE3, AGTR1, AKR1C2, ALOX15B, ANGPTL3, ANO4, ANOS1, ARHGAP15, ARL14EPL, ARMC12, ATP2B3, AWAT1, B9D2, BARX2, BRDT, C11orf52, C1QA, C20orf144, C5orf22, CABP7,
CACNG1, CBY2, CCDC178, CCDC8, CCL5, CD3E, CD86, CDH10, CDK5R2, CEBPE, CFAP107, CHGB, CIBAR2, CIMIP2C, CLEC20A, CLEC4C, CPO, CREM, CRH, CTXND2, CXCL1, CYP3A4, CYP4A22, DAPK1, DCAF4L1,
DCST2, DDTL, DGKQ, DNTT, DRGX, EHF, ELFN2, EPHA10, ERICH6, EVI5, F7, FADS6, FAM167A, FAM216B, FKBP5, FNDC8, FOXA2, FOXN4, FOXP2, FRK, GALNT9, GARIN1A, GATA1, GBA3, GCKR,
GGT6, GLUD2, GNAT1, GOLGA6C, GOLGA8N, GOLM1, GPR12, GPR37L1, GSC2, HBG2, HCRT, HCST, HES3, HGS, HIPK4, HPR, IFITM10, IFNK, IHO1, IL15, IL17B, IL2RB, IP6K3, IRF5, IRX4,
KAT7, KATNAL2, KLHL6, KLK11, KRTAP5-2, LCN10, LEP, LGI1, LGSN, LRRC31, LRRC32, LRRIQ4, LRTM3, MAP1LC3C, MAS1, MIB2, MMEL1, MMP12, MPP4, MRPL53, MSLN, MTMR11, MUC13, MYPN, NANOS3,
NEU4, NOXO1, OAZ3, OC90, OCM, ODAD1, OR10A4, OR2A14, OR2J3, OR2T8, OR52N1, OST4, OTP, PACS2, PAFAH1B1, PARK7, PCDHB6, PCYOX1, PDCD1, PDCD5, PIH1D2, PIWIL1, PLPPR5, PLVAP, PMP2,
PNLIPRP2, PNPLA1, POU2F3, POU4F1, PRR11, PTGS1, PTH1R, RAD52, RASGRF2, RBMXL3, REN, RFPL2, RGCC, RNF183, ROBO4, ROM1, RPA4, RSPH10B, RTP4, S100G, SCD, SCRT2, SERPINA5, SH2D6, SHE,
SHISA3, SLC22A13, SLC22A24, SLC23A3, SLC6A3, SLITRK6, SNAI2, SNTB2, SPACDR, SPATA9, SPDEF, SPECC1L, SPSB3, SRPX2, SSMEM1, STARD6, STOML3, SV2C, TBCD, TCF21, TEX13B, TEX55, TF, THSD7B, TIMELESS,
TMEM150B, TMEM86A, TMIGD3, TNIP3, TNR, TPSB2, TREML1, TRPV5, UGT1A10, VPREB3, VSTM1, WDFY4, WDR87, WFDC6, XPNPEP2, ZC3H11D, ZNF852

Silenced gene: ERICH1
